Gene list: Map3k1 KO mouse GSE39240 sample 2402
Species: Mus musculus
Database: Enrichr library Gene Perturbations from GEO
Study: GSE39240
Set type: genes differentially expressed after knockdown, knockout, mutation or overexpression of the named gene
Resource: http://www.ncbi.nlm.nih.gov/geo/

Up-regulated or higher (406):
Grp, A2ml1, Dcc, Abcd2, Abhd3, Acsm4, Acta1, Acta2, Actc1, Actn2, Agr3, Akap6, Akr1b1, Akt3, Aldoc, Amn1, Ampd1, Ap1s1, Aph1a, Arhgdig, Arl6ip5, Asprv1, Asrgl1, Atp1b4, Atp6v0d2,
Atp6v1g3, Atp8b4, B3galt1, Barx1, Bdh1, Bmpr1b, Bpifa1, C11ORF58, C15ORF65, C1ORF53, C1ORF64, C1ORF65, Cacna2d1, Cadps, Calb2, Calml4, CALML5, Cap2, Ca3, Casp3, Casq2, Cavin4, Cby1, Ccdc171, Ccng2,
Ccp110, Cd200, Cd93, Cdh12, Cdh2, Cdkn1b, Cebpg, Celf2, Cend1, Cep170, Cfh, Chad, Chl1, Chodl, Chst9, Cibar2, Ckb, Cldn20, Clec12a, Clec3a, Clgn, Cltb, Cnr1, Cntn1, Cntn4,
Cox19, Coxfa4l2, Cpa3, Crmp1, Csrnp3, Csrp3, Csta1, Cxcr4, Cyfip2, Cyp4v3, Cyria, Dab1, Dcx, Ddit3, Dimt1, Dleu7, Dlx6, Dmd, Dmkn, Dmp1, Dmxl2, Dock11, Dok5, Dpy19l1, Dpysl3,
Dram2, Drg2, Dtna, Ebf1, Ebf2, Eef1akmt3, Eif1b, Elavl2, Elavl3, Elavl4, Elmod1, Elovl2, Enc1, Eno3, Entpd5, Eomes, Epha5, Ephx1, Ermn, Eya1, Eya4, Fabp4, Fam171b, Fam72a, Fam89a,
Fap, Fetub, Fgf12, Fmo2, Fmod, Frmd4b, Frzb, Fsd1l, Fstl5, Rufy3, Gabra5, Gabrb3, Gal, Galm, Galnt3, Gatm, Gdap1, Gfy, Ggct, Ggps1, Gja8, Glt8d2, Glyatl3, Gnal, Gnao1,
Gng13, Gng3, Gng8, Gpm6a, Gpm6b, Gpr85, Gria2, Gstm1, Gstm2, Gstm5, Gucy1b1, H2ac25, H2bc11, H2bc3, H3c8, H4c2, Hdc, Higd1b, HIST1H2BD, HIST2H3A, Hivep2, HMP19, Id2, Ifitm5, Ifngr2,
Il33, Insl6, Iscu, Itgbl1, Jakmip2, Jpt1, Kazald1, KIAA0408, KIAA1598, Kif5c, Klhl31, Klhl40, Klhl41, Krt1, Krt13, Krt23, Krt4, Krt77, KRTAP13-2, Lgi1, Lgmn, Lhx2, Lmod3, Lrrc4c, Lyset,
Fez1, Maob, Map2, Mapda, Mcu, Mef2c, Meox2, Mfap1a, Mgp, Mgst3, Mlip, Mllt11, Mrpl51, Mtcl3, Mybl1, Mybpc1, Myct1, Myf6, Myh3, Myh8, Myl1, Myl12a, Myl2, Myl4, Mylpf,
Myom1, Myot, Myoz2, Myt1l, Ncoa4, Ndrg1, Ndufc1, Neb, Nell2, Neurod1, Neurod4, Neurod6, Nexn, Nhlh1, Nkain2, Nol4, Nqo1, Nrcam, Nrk, Nrn1, Nsg1, Ntm, Nuak1, Nudt11, Oaz1,
Oaz2, Omd, Or10j3, Or13c3, Or13g1, Or2c1, Or2t6, Or2v2, OR4A16, OR4C45, Or4d11, OR4N2, Or52b2, Or5ar1, Or5b12, Or5m9, Or9a4, Ostn, Otud6a, Otx2, P2ry13, Panx3, Pcolce2, Pdcd10, Pdcd5,
Pde4b, Pgam2, Phex, Pak1, Plcb1, Plekho1, Plppr5, Pls1, Plxna2, Plxna4, Polr2d, Ppfia2, Ppm1e, Ppp1r14b, Ppp2r2b, Ppp2r5e, Prkrip1, Prps1, Psmc1, Ptprz1, Rab12, Rab39b, Rab3c, Rab5b, Ramac,
Rasgef1b, Rb1, Rbm11, Rfwd3, Rhbdl2, Rhoc, Rnf141, Rnf148, Rnf182, Rorb, Rpl18a, Rpl24, Rragd, Rtn2, Rundc3b, Rwdd3, S100a5, S100a8, S100a9, S100z, Samd9l, Satb2, Sbsn, Cd36, Scg3,
Scn9a, Scrn1, Sdhaf3, Sla, Septin3, Septin5, Serpinb12, Serpini1, Set, Sgms2, Spp1, Slc13a5, Slc17a6, Slc25a35, Slc27a2, Sat2, Slc6a15, Slco4c1, Smim18, Smpd3, Smpx, Snap25, Snrpf, Sorbs2, Sox2,
Spink13, Spink14, Sstr2, St8sia3, Stk32a, Stmn2, Stmn4, Stoml3, SULT1C3, Sult1e1, Sumo1, Swsap1, Syt1, Syt11, Syt4, Tagln3, Tbr1, Tceal1, Tceal7, Me1, Tdrkh, Tesc, Tex15, Tfap2d, Tiam2,
Tm6sf1, Tma16, Tmem182, Tnik, Tnnc1, Tnnc2, Tnni1, Tnni2, Tnnt1, Tnnt2, Tnnt3, Tob1, Lcp1, Trappc2, Trdn, Ttc39b, Ttc9, Ttll1, Ttll7, Ttn, Uchl1, Ugt2a1, Ugt2a2, Uhrf1, Vcp,
Vdac3, Vgll4, Wdr47, Zbtb18, Zdhhc2, ZNF502

Down-regulated or lower (194):
A2m, Abt1, Ahcy, Airim, Aldh1a1, Alkbh4, Alx1, Apoa5, Ass1, Atp5mc1, C11ORF65, C11ORF88, C15ORF26, C1ORF233, C1qtnf7, C21ORF62, C2ORF70, C5ORF34, C9ORF40, Ca10, Capg, Capsl, Ccdc146, Ccdc182, Cd300ld,
Cd79b, Cdc42ep5, Cep19, Cfap45, Cisd3, Clpsl2, Col14a1, Cped1, Cpxm2, Crnn, Crygb, Cxcl14, Cxcr3, CYP2F1, Cyyr1, Dcdc5, Ddx3y, Deup1, Dkk2, Dpep1, Drc3, Dsp, Dusp29, Dynlrb2, Efemp1,
Eid3, Eif4a1, En2, Erg, Fam161a, Fdxacb1, Fermt1, Fgf11, Flrt3, Fuom, Fxyd3, Gabra2, Gabrb1, Gabrp, Gdpd2, Gdpgp1, Gjb3, Gsta3, H3c6, H3f3c, Hba-x, HBG2, HLA-DMB, Hmcn1, Hpgds,
Htr1b, Htr6, Hyal1, Hyal3, Ifit3, Ikzf2, Il11ra1, Immp1l, Irf9, Kcnj14, Kdm5d, Kera, Klk13, Krt12, Krt14, Krt17, Krt19, Krt25, Krt27, Krt71, Krt73, Krt8, Krtap27-1, Krtap7-1, Krtap9-1,
Lhx9, Lrp1b, Lrrc23, Lyrm7, Mab21l2, Macc1, Mfsd6l, Morn3, Mplkip, Mrps12, Naif1, Nanos2, Ndufs3, Nono, Nova1, Nr2f1, Nrsn2, Nudt15, Olig3, Or10a2, Or10ad1, Or10v1, OR11L1, Or1j1, Or2at4,
OR2G6, Or2h2, Or4k1, Or52d1, Or5c1, Or6b1, Or6x1, Or8j3, Osr2, Pax3, Pax6, Pcdhgb5, Pdgfc, Peds1, Penk, Pgam1, Piezo2, Pnoc, Podn, Pole4, Polr2k, Pop7, Ppp1r36, Prlh, Prss23,
Psors1c2, Rab20, Reg3g, Rnase11, Rnase13, Rpl27, Rpsa, S100a3, Samd5, Sat1, Serpinb11, Slc10a4, Slc18a3, Slitrk6, Snai2, Sostdc1, Stx19, Suclg2, Sytl3, Tafa1, TAS2R1, TAS2R10, TAS2R14, TAS2R3, TAS2R7,
Tbc1d25, Tcf7l2, Teddm1a, Tfap2a, Tfap2b, Tgif2, Tmem132c, Tmprss11f, Tnni3, Trps1, Ttr, Uck1, Ucn2, Uevld, UGT1A3, UGT1A4, Unc93a, Uxt, Vpreb1a
